quinostatin-973
Homo sapiens, Harmonizome dataset CMAP Signatures of Differentially Expressed Genes for Small Molecules

Set type: small molecule perturbation
Association: gene-small molecule associations by differential expression of gene following small molecule perturbation
Measurement: gene expression by microarray

Increased expression (100):
- CUL9 (cullin 9)
- NCOA2 (nuclear receptor coactivator 2)
- SGSM2 (small G protein signaling modulator 2)
- RFTN1 (raftlin, lipid raft linker 1)
- ITFG2 (integrin alpha FG-GAP repeat containing 2)
- SPN (sialophorin)
- ARL4C (ARF like GTPase 4C)
- RTN2 (reticulon 2)
- MT1G (metallothionein 1G)
- RECQL5 (RecQ like helicase 5)
- AGBL5 (AGBL carboxypeptidase 5)
- ULK2 (unc-51 like autophagy activating kinase 2)
- ACAD10 (acyl-CoA dehydrogenase family member 10)
- FAM174B (family with sequence similarity 174 member B)
- IRS2 (insulin receptor substrate 2)
- SUGP1 (SURP and G-patch domain containing 1)
- USB1 (U6 snRNA biogenesis phosphodiesterase 1)
- SZT2 (SZT2 subunit of KICSTOR complex)
- IGHG1 (immunoglobulin heavy constant gamma 1 (G1m marker))
- B3GALT4 (beta-1,3-galactosyltransferase 4)
- NUP210 (nucleoporin 210)
- LRRC20 (leucine rich repeat containing 20)
- COQ8A (coenzyme Q8A)
- LHX6 (LIM homeobox 6)
- LRRC40 (leucine rich repeat containing 40)
- UNC5B (unc-5 netrin receptor B)
- MAFF (MAF bZIP transcription factor F)
- GUCY1B2 (guanylate cyclase 1 soluble subunit beta 2 (pseudogene))
- ZNF446 (zinc finger protein 446)
- SGSH (N-sulfoglucosamine sulfohydrolase)
- APOE (apolipoprotein E)
- RPS6KA5 (ribosomal protein S6 kinase A5)
- PNRC1 (proline rich nuclear receptor coactivator 1)
- RNASEH2B (ribonuclease H2 subunit B)
- MXD3 (MAX dimerization protein 3)
- MED6 (mediator complex subunit 6)
- SPSB3 (splA/ryanodine receptor domain and SOCS box containing 3)
- NADK (NAD kinase)
- TNFAIP3 (TNF alpha induced protein 3)
- LPP (LIM domain containing preferred translocation partner in lipoma)
- RAB11FIP5 (RAB11 family interacting protein 5)
- TM4SF1 (transmembrane 4 L six family member 1)
- SIRAL2 (SIR2 antiphage like 2)
- LOC644450
- SOX4 (SRY-box transcription factor 4)
- FKBP10 (FKBP prolyl isomerase 10)
- CELSR3 (cadherin EGF LAG seven-pass G-type receptor 3)
- MAP2K5 (mitogen-activated protein kinase kinase 5)
- BTG2 (BTG anti-proliferation factor 2)
- PVT1 (Pvt1 oncogene)
- APLP2 (amyloid beta precursor like protein 2)
- CBX7 (chromobox 7)
- C1QTNF3 (C1q and TNF related 3)
- MZT2B (mitotic spindle organizing protein 2B)
- TAOK1 (TAO kinase 1)
- ALDH3B1 (aldehyde dehydrogenase 3 family member B1)
- ZNF721 (zinc finger protein 721)
- CRELD1 (CRELD disulfide isomerase 1)
- PDCD2 (programmed cell death 2)
- PTK6 (protein tyrosine kinase 6)
- ALMS1 (ALMS1 centrosome and basal body associated protein)
- ZMYM2 (zinc finger MYM-type containing 2)
- HFE (homeostatic iron regulator)
- CAMK2G (calcium/calmodulin dependent protein kinase II gamma)
- TBKBP1 (TBK1 binding protein 1)
- TJAP1 (tight junction associated protein 1)
- SYT12 (synaptotagmin 12)
- LOC100272216
- KLF7 (KLF transcription factor 7)
- SMAD3 (SMAD family member 3)
- MST1 (macrophage stimulating 1)
- CLCN6 (Cl-/H+ antiporter 6)
- TBC1D17 (TBC1 domain family member 17)
- CFLAR (CASP8 and FADD like apoptosis regulator)
- HBP1 (HMG-box transcription factor 1)
- DBP (D-box binding PAR bZIP transcription factor)
- TNK1 (tyrosine kinase non receptor 1)
- MAP3K12 (mitogen-activated protein kinase kinase kinase 12)
- BMP1 (bone morphogenetic protein 1)
- DVL3 (dishevelled segment polarity protein 3)
- CALCOCO1 (calcium binding and coiled-coil domain 1)
- MPP3 (MAGUK p55 scaffold protein 3)
- SLC9A8 (solute carrier family 9 member A8)
- ZNF710 (zinc finger protein 710)
- ERN2 (endoplasmic reticulum to nucleus signaling 2)
- CYLD (CYLD lysine 63 deubiquitinase)
- GOLGA2 (golgin A2)
- GRB7 (growth factor receptor bound protein 7)
- DNAAF1 (dynein axonemal assembly factor 1)
- TBC1D8 (TBC1 domain family member 8)
- WDR19 (WD repeat domain 19)
- CYP1A1 (cytochrome P450 family 1 subfamily A member 1)
- ZNF16 (zinc finger protein 16)
- RABGAP1 (RAB GTPase activating protein 1)
- ATP9A (ATPase phospholipid transporting 9A)
- KLHL24 (kelch like family member 24)
- ZMYND8 (zinc finger MYND-type containing 8)
- TMEM53 (transmembrane protein 53)
- DSCAM (DS cell adhesion molecule)
- PKD1 (polycystin 1, transient receptor potential channel interacting)

Decreased expression (97):
- LMNB1 (lamin B1)
- HIRA (histone cell cycle regulator)
- CEP72 (centrosomal protein 72)
- FBXO5 (F-box protein 5)
- DDX31 (DEAD-box helicase 31)
- CORO1A (coronin 1A)
- EML4 (EMAP like 4)
- FASTKD3 (FASTK mitochondrial RNA regulator 3)
- NDUFAF4 (NADH:ubiquinone oxidoreductase complex assembly factor 4)
- MIR22HG (MIR22 host gene)
- ACAD8 (acyl-CoA dehydrogenase family member 8)
- CLDND1 (claudin domain containing 1)
- PNO1 (partner of NOB1 homolog)
- CEBPA (CCAAT enhancer binding protein alpha)
- SLC31A1 (solute carrier family 31 member 1)
- ASTE1 (asteroid structure-specific endonuclease 1)
- GDAP1 (ganglioside induced differentiation associated protein 1)
- GNA13 (G protein subunit alpha 13)
- SLC25A32 (solute carrier family 25 member 32)
- SUV39H2 (SUV39H2 histone lysine methyltransferase)
- FASTKD5 (FASTK mitochondrial RNA regulator 5)
- CUTC (cutC copper transporter)
- INSIG2 (insulin induced gene 2)
- PPP3R1 (protein phosphatase 3 regulatory subunit B, alpha)
- TIMM22 (translocase of inner mitochondrial membrane 22)
- CHORDC1 (cysteine and histidine rich domain containing 1)
- EGLN3 (egl-9 family hypoxia inducible factor 3)
- YRDC (yrdC N6-threonylcarbamoyltransferase domain containing)
- GHR (growth hormone receptor)
- DDA1 (DET1 and DDB1 associated 1)
- SGPP1 (sphingosine-1-phosphate phosphatase 1)
- EFHD2 (EF-hand domain family member D2)
- NDUFS1 (NADH:ubiquinone oxidoreductase core subunit S1)
- L2HGDH (L-2-hydroxyglutarate dehydrogenase)
- CCNE2 (cyclin E2)
- HPS6 (HPS6 biogenesis of lysosomal organelles complex 2 subunit 3)
- SNX15 (sorting nexin 15)
- H2AC14 (H2A clustered histone 14)
- SLC25A40 (solute carrier family 25 member 40)
- TPST1 (tyrosylprotein sulfotransferase 1)
- CHAC1 (ChaC glutathione specific gamma-glutamylcyclotransferase 1)
- TGDS (TDP-glucose 4,6-dehydratase)
- BAGE (B melanoma antigen)
- DBR1 (debranching RNA lariats 1)
- TIMM50 (translocase of inner mitochondrial membrane 50)
- HP1BP3 (heterochromatin protein 1 binding protein 3)
- RGS17 (regulator of G protein signaling 17)
- PPIF (peptidylprolyl isomerase F)
- SLC39A14 (solute carrier family 39 member 14)
- GTF2F2 (general transcription factor IIF subunit 2)
- SCYL2 (SCY1 like pseudokinase 2)
- CRY1 (cryptochrome circadian regulator 1)
- PCBP4 (poly(rC) binding protein 4)
- B3GNT2 (UDP-GlcNAc:betaGal beta-1,3-N-acetylglucosaminyltransferase 2)
- HCCS (holocytochrome c synthase)
- SNRNP40 (small nuclear ribonucleoprotein U5 subunit 40)
- H2AC8 (H2A clustered histone 8)
- NPY5R (neuropeptide Y receptor Y5)
- ZMAT5 (zinc finger matrin-type 5)
- TRMU (tRNA mitochondrial 2-thiouridylase)
- BRIP1 (BRCA1 interacting DNA helicase 1)
- MRPL39 (mitochondrial ribosomal protein L39)
- GABPA (GA binding protein transcription factor subunit alpha)
- CASP3 (caspase 3)
- GTF2I (general transcription factor IIi)
- MAP6D1 (MAP6 domain containing 1)
- KMT5A (lysine methyltransferase 5A)
- GTF3C4 (general transcription factor IIIC subunit 4)
- MAP3K2 (mitogen-activated protein kinase kinase kinase 2)
- TIGAR (TP53 induced glycolysis regulatory phosphatase)
- KLC2 (kinesin light chain 2)
- NACC2 (NACC family member 2)
- ABCC4 (ATP binding cassette subfamily C member 4 (PEL blood group))
- ATAD5 (ATPase family AAA domain containing 5)
- CNOT6 (CCR4-NOT transcription complex subunit 6)
- FIP1L1 (factor interacting with PAPOLA and CPSF1)
- RAB23 (RAB23, member RAS oncogene family)
- PAQR3 (progestin and adipoQ receptor family member 3)
- LCP1 (lymphocyte cytosolic protein 1)
- SMCO4 (single-pass membrane protein with coiled-coil domains 4)
- IFRD1 (interferon related developmental regulator 1)
- ATAD2B (ATPase family AAA domain containing 2B)
- FKBP5 (FKBP prolyl isomerase 5)
- ASPSCR1 (ASPSCR1 tether for SLC2A4, UBX domain containing)
- RANBP6 (RAN binding protein 6)
- CEBPG (CCAAT enhancer binding protein gamma)
- HCFC2 (host cell factor C2)
- CCNJ (cyclin J)
- KPNA4 (karyopherin subunit alpha 4)
- KCTD20 (potassium channel tetramerization domain containing 20)
- SLC27A6 (solute carrier family 27 member 6)
- LARS2 (leucyl-tRNA synthetase 2, mitochondrial)
- AMD1 (adenosylmethionine decarboxylase 1)
- C9orf40 (chromosome 9 open reading frame 40)
- CA2 (carbonic anhydrase 2)
- SSR3 (signal sequence receptor subunit 3)
- EXOC5 (exocyst complex component 5)
